CPC001 HCC515 24H-jak3 inhibitor i-10.0
Homo sapiens, Enrichr library LINCS L1000 Chem Pert

Set type: genes differentially expressed after treatment with a drug or compound
Resource: https://clue.io/

Up-regulated or higher (103):
- ADSL (adenylosuccinate lyase)
- SYT11 (synaptotagmin 11)
- ERG28 (ergosterol biosynthesis 28 homolog)
- ALG8 (ALG8 alpha-1,3-glucosyltransferase)
- DNAJA2 (DnaJ heat shock protein family (Hsp40) member A2)
- CASKIN2 (CASK interacting protein 2)
- POLD4 (DNA polymerase delta 4, accessory subunit)
- ELP4 (elongator acetyltransferase complex subunit 4)
- CGA (glycoprotein hormones, alpha polypeptide)
- COPS7B (COP9 signalosome subunit 7B)
- IDH3G (isocitrate dehydrogenase (NAD(+)) 3 non-catalytic subunit gamma)
- RREB1 (ras responsive element binding protein 1)
- APMAP (adipocyte plasma membrane associated protein)
- FRS2 (fibroblast growth factor receptor substrate 2)
- TMEM230 (transmembrane protein 230)
- METTL4 (methyltransferase 4, N6-adenosine)
- TPI1 (triosephosphate isomerase 1)
- FBXO24 (F-box protein 24)
- CBLL1 (Cbl proto-oncogene like 1)
- IGHM (immunoglobulin heavy constant mu)
- EIF3A (eukaryotic translation initiation factor 3 subunit A)
- RENBP (renin binding protein)
- SHTN1 (shootin 1)
- CCND2 (cyclin D2)
- IFT81 (intraflagellar transport 81)
- TAPBPL (TAP binding protein like)
- GNG5 (G protein subunit gamma 5)
- TAF1D (TATA-box binding protein associated factor, RNA polymerase I subunit D)
- APOBEC3A (apolipoprotein B mRNA editing enzyme catalytic subunit 3A)
- TM4SF1 (transmembrane 4 L six family member 1)
- ADCY9 (adenylate cyclase 9)
- ARHGAP12 (Rho GTPase activating protein 12)
- IL16 (interleukin 16)
- AKAP13 (A-kinase anchoring protein 13)
- PPIA (peptidylprolyl isomerase A)
- RPAP1 (RNA polymerase II associated protein 1)
- AOX1 (aldehyde oxidase 1)
- MAB21L1 (mab-21 like 1)
- RIPOR1 (RHO family interacting cell polarization regulator 1)
- DUSP14 (dual specificity phosphatase 14)
- PRL (prolactin)
- PRR14 (proline rich 14)
- INF2 (inverted formin 2)
- ABCB6 (ATP binding cassette subfamily B member 6 (LAN blood group))
- BTF3P11 (basic transcription factor 3 pseudogene 11)
- ETF1 (eukaryotic translation termination factor 1)
- ITGA2 (integrin subunit alpha 2)
- ATIC (5-aminoimidazole-4-carboxamide ribonucleotide formyltransferase/IMP cyclohydrolase)
- LOC100170939
- LY75 (lymphocyte antigen 75)
- ASCL1 (achaete-scute family bHLH transcription factor 1)
- CCDC25 (coiled-coil domain containing 25)
- ANKRD12 (ankyrin repeat domain 12)
- EGFR (epidermal growth factor receptor)
- COPS8 (COP9 signalosome subunit 8)
- ATP6V0E1 (ATPase H+ transporting V0 subunit e1)
- HLA-DRA (major histocompatibility complex, class II, DR alpha)
- EMX1 (empty spiracles homeobox 1)
- BTBD2 (BTB domain containing 2)
- EP300 (EP300 lysine acetyltransferase)
- ABCE1 (ATP binding cassette subfamily E member 1)
- GNL3L (G protein nucleolar 3 like)
- MOG (myelin oligodendrocyte glycoprotein)
- WIPF2 (WAS/WASL interacting protein family member 2)
- WNT7A (Wnt family member 7A)
- INTS9 (integrator complex subunit 9)
- CEBPD (CCAAT enhancer binding protein delta)
- CYTH1 (cytohesin 1)
- NOC2L (NOC2 like nucleolar associated transcriptional repressor)
- TRIM13 (tripartite motif containing 13)
- MEAK7 (MTOR associated protein MEAK7)
- NQO2 (N-ribosyldihydronicotinamide:quinone dehydrogenase 2)
- NPHP4 (nephrocystin 4)
- ETV2 (ETS variant transcription factor 2)
- NPM1 (nucleophosmin 1)
- GMFB (glia maturation factor beta)
- RTN3 (reticulon 3)
- RAD50 (RAD50 double strand break repair protein)
- KCND3 (potassium voltage-gated channel subfamily D member 3)
- ENPP1 (ectonucleotide pyrophosphatase/phosphodiesterase 1)
- CA3 (carbonic anhydrase 3)
- GABBR2 (gamma-aminobutyric acid type B receptor subunit 2)
- KAZN (kazrin, periplakin interacting protein)
- JMJD7 (jumonji domain containing 7)
- NSDHL (NAD(P) dependent 3-beta-hydroxysteroid dehydrogenase NSDHL)
- OR10J1 (olfactory receptor family 10 subfamily J member 1)
- IGF2BP2 (insulin like growth factor 2 mRNA binding protein 2)
- CD81 (CD81 molecule)
- TBC1D1 (TBC1 domain family member 1)
- CUL5 (cullin 5)
- CDC14B (cell division cycle 14B)
- CRB1 (crumbs cell polarity complex component 1)
- WSB1 (WD repeat and SOCS box containing 1)
- CALCRL (calcitonin receptor like receptor)
- MSX1 (msh homeobox 1)
- KBTBD11 (kelch repeat and BTB domain containing 11)
- OSBPL7 (oxysterol binding protein like 7)
- ASRGL1 (asparaginase and isoaspartyl peptidase 1)
- EI24 (EI24 autophagy associated transmembrane protein)
- ITGA4 (integrin subunit alpha 4)
- PMS2P1 (PMS1 homolog 2, mismatch repair system component pseudogene 1)
- ARHGEF18 (Rho/Rac guanine nucleotide exchange factor 18)
- ING1 (inhibitor of growth family member 1)

Down-regulated or lower (103):
- ABCA5 (ATP binding cassette subfamily A member 5)
- ACSBG1 (acyl-CoA synthetase bubblegum family member 1)
- ADAM23 (ADAM metallopeptidase domain 23)
- ADD3 (adducin 3)
- AKR1B1 (aldo-keto reductase family 1 member B)
- AKR1C1 (aldo-keto reductase family 1 member C1)
- ALOX12 (arachidonate 12-lipoxygenase, 12S type)
- ALX3 (ALX homeobox 3)
- AMACR (alpha-methylacyl-CoA racemase)
- AMD1 (adenosylmethionine decarboxylase 1)
- AMH (anti-Mullerian hormone)
- AMIGO2 (adhesion molecule with Ig like domain 2)
- ANKRD36BP2 (ankyrin repeat domain 36B pseudogene 2)
- AP1M2 (adaptor related protein complex 1 subunit mu 2)
- APOA1 (apolipoprotein A1)
- ARHGAP15 (Rho GTPase activating protein 15)
- ARHGAP35 (Rho GTPase activating protein 35)
- ASXL2 (ASXL transcriptional regulator 2)
- ATP2C1 (ATPase secretory pathway Ca2+ transporting 1)
- ATP6V1D (ATPase H+ transporting V1 subunit D)
- AURKA (aurora kinase A)
- BACH1 (BTB domain and CNC homolog 1)
- BCKDK (branched chain keto acid dehydrogenase kinase)
- BCL10 (BCL10 immune signaling adaptor)
- BCL2L10 (BCL2 like 10)
- BCL7A (BAF chromatin remodeling complex subunit BCL7A)
- BDH2 (3-hydroxybutyrate dehydrogenase 2)
- BHLHE40 (basic helix-loop-helix family member e40)
- CA4 (carbonic anhydrase 4)
- CAPN1 (calpain 1)
- CARMIL1 (capping protein regulator and myosin 1 linker 1)
- CDC6 (cell division cycle 6)
- CDV3 (CDV3 homolog)
- CEACAM7 (CEA cell adhesion molecule 7)
- CES3 (carboxylesterase 3)
- CFLAR (CASP8 and FADD like apoptosis regulator)
- CHMP1B (charged multivesicular body protein 1B)
- CLDN7 (claudin 7)
- CLTC (clathrin heavy chain)
- COBLL1 (cordon-bleu WH2 repeat protein like 1)
- CTSD (cathepsin D)
- CYP2D6 (cytochrome P450 family 2 subfamily D member 6 (gene/pseudogene))
- CYP3A43 (cytochrome P450 family 3 subfamily A member 43)
- DEGS1 (delta 4-desaturase, sphingolipid 1)
- DEPDC5 (DEP domain containing 5, GATOR1 subcomplex subunit)
- DHRS2 (dehydrogenase/reductase 2)
- DIP2A (DIP2 acetate--CoA ligase A)
- DLEC1 (DLEC1 cilia and flagella associated protein)
- DNAL4 (dynein axonemal light chain 4)
- DNASE1L1 (deoxyribonuclease 1 like 1)
- DOC2B (double C2 domain beta)
- DPYD (dihydropyrimidine dehydrogenase)
- DUSP3 (dual specificity phosphatase 3)
- DUT (deoxyuridine triphosphatase)
- EED (embryonic ectoderm development)
- EGFR (epidermal growth factor receptor)
- FAM13A (family with sequence similarity 13 member A)
- FOLH1 (folate hydrolase 1)
- FPGT (fucose-1-phosphate guanylyltransferase)
- G6PC2 (glucose-6-phosphatase catalytic subunit 2)
- GATA3 (GATA binding protein 3)
- GFI1B (growth factor independent 1B transcriptional repressor)
- GMIP (GEM interacting protein)
- GP9 (glycoprotein IX platelet)
- GPAA1 (glycosylphosphatidylinositol anchor attachment 1)
- HDAC6 (histone deacetylase 6)
- HEMK1 (HemK methyltransferase 1, mitochondrial release factors N(5)-glutamine)
- HES1 (hes family bHLH transcription factor 1)
- HFE (homeostatic iron regulator)
- HHEX (hematopoietically expressed homeobox)
- HLA-DMA (major histocompatibility complex, class II, DM alpha)
- HLA-DRA (major histocompatibility complex, class II, DR alpha)
- HNF4A (hepatocyte nuclear factor 4 alpha)
- HROB (homologous recombination factor with OB-fold)
- HYOU1 (hypoxia up-regulated 1)
- ICAM1 (intercellular adhesion molecule 1)
- JMJD6 (jumonji domain containing 6, arginine demethylase and lysine hydroxylase)
- KAZALD1 (Kazal type serine peptidase inhibitor domain 1)
- KDELR2 (KDEL endoplasmic reticulum protein retention receptor 2)
- LINC01565 (long independently transcribed non-coding RNA 1565)
- MVB12B (multivesicular body subunit 12B)
- NALF2 (NALCN channel auxiliary factor 2)
- NXT1 (nuclear transport factor 2 like export factor 1)
- PCM1 (pericentriolar material 1)
- PLEKHH3 (pleckstrin homology, MyTH4 and FERM domain containing H3)
- PTGDR2 (prostaglandin D2 receptor 2)
- PTPRF (protein tyrosine phosphatase receptor type F)
- QTMAN (queuosine-tRNA mannosyltransferase)
- RAB31 (RAB31, member RAS oncogene family)
- RAB4A (RAB4A, member RAS oncogene family)
- RNH1 (ribonuclease/angiogenin inhibitor 1)
- RPN1 (ribophorin I)
- SACK1E (scaffolding CK1 anchoring protein E)
- SGF29 (SAGA complex associated factor 29)
- SH3BP5 (SH3 domain binding protein 5)
- STAT5B (signal transducer and activator of transcription 5B)
- TFDP1 (transcription factor Dp-1)
- TNFRSF4 (TNF receptor superfamily member 4)
- TOR1A (torsin family 1 member A)
- UBE3B (ubiquitin protein ligase E3B)
- UTP25 (UTP25 small subunit processome component)
- YJU2 (YJU2 splicing factor homolog)
- ZNF287 (zinc finger protein 287)
